Organism: Homo sapiens
Source: Enrichr library Proteomics Drug Atlas 2023
Set type: proteins whose abundance changes after treatment with a compound
Resource: https://www.nature.com/articles/s41587-022-01539-0

Up-regulated or higher (146):
ACAT2, ACSS2, AGPAT4, ALDOC, APAF1, APLP2, APOB, APOE, APP, AREG, AURKAIP1, AZGP1, B4GALT5, BRD10, CALCOCO2, CCDC158, CD63, CD81, CLCN7, CLDND1, COL6A1, CRYBG2, CTNND2, CTSH, CTSL,
CYB5B, CYP51A1, DEPTOR, DHCR24, DHCR7, DNAH9, DNASE2, E2F7, EIF2B4, ELOVL6, EMP3, EPHA5, ERAP1, F2RL1, FAM171B, FAM241B, FASN, FAT1, FDFT1, FDPS, FGFBP1, FKBP4, FRRS1, GINM1, GJC1,
GNE, GPR108, H1-0, HAS3, HMGCR, HMGCS1, IDI1, IFIT1, IFITM3, IFNGR1, IGFBP3, IGSF8, ITM2B, ITM2C, KDELR3, KMT2B, L1CAM, LAMP1, LAPTM4A, LEPROTL1, LIMCH1, LIPH, LMF1, LPIN1, LSS,
MAN1A1, MAP1LC3B2, MCL1, MFAP3L, MISP3, MSMO1, MVK, NBR1, NCKAP1L, NCOA4, NDFIP1, NDFIP2, NOTCH3, NPHP3, OSMR, PCSK9, PDCD4, PGAM1, PIP, PJA2, PLPP2, PPA2, PRXL2A, PSAP, PTDSS1,
PTTG1IP, PUS10, RAB27B, RAB5B, RAP1B, RASSF3, RING1, RNF130, RNF149, RPL30, SCD, SDCBP, SEC11C, SERINC1, SET, SFI1, SLC19A2, SLC25A11, SLC39A8, SPCS1, SPINT2, SQLE, SQSTM1, STARD4, TACSTD2,
TAPBP, TAX1BP1, TFAP2E, TGFBR1, TIMP1, TM7SF2, TMC4, TMEM248, TMEM59, TMUB2, TNFRSF1A, TNFRSF21, TNFSF9, TRIM2, USE1, WDFY2, XBP1, YIPF1, ZBTB41, ZDHHC20, ZNF543

Down-regulated or lower (142):
- TMBIM6 (transmembrane BAX inhibitor motif containing 6)
- CASKIN1 (CASK interacting protein 1)
- RASAL1 (RAS protein activator like 1)
- MCFD2 (multiple coagulation factor deficiency 2, ER cargo receptor complex subunit)
- ZNF814 (zinc finger protein 814)
- COMMD5 (COMM domain containing 5)
- WASHC2C (WASH complex subunit 2C)
- ZBTB39 (zinc finger and BTB domain containing 39)
- POC1B (POC1 centriolar protein B)
- ZNF22 (zinc finger protein 22)
- ATP5F1D (ATP synthase F1 subunit delta)
- ASAH1 (N-acylsphingosine amidohydrolase 1)
- CBFA2T2 (CBFA2/RUNX1 partner transcriptional co-repressor 2)
- STK33 (serine/threonine kinase 33)
- MYO15B (myosin XVB)
- RAD51C (RAD51 paralog C)
- AGPAT2 (1-acylglycerol-3-phosphate O-acyltransferase 2)
- ZNF76 (zinc finger protein 76)
- DONSON (DNA replication fork stabilization factor DONSON)
- HEMK2 (HemK methyltransferase 2, ETF1 glutamine and histone H4 lysine)
- PNPO (pyridoxamine 5'-phosphate oxidase)
- SLC43A3 (solute carrier family 43 member 3)
- IVNS1ABP (influenza virus NS1A binding protein)
- NEB (nebulin)
- ESAM (endothelial cell adhesion molecule)
- CCN1 (cellular communication network factor 1)
- MB21D2 (Mab-21 domain containing 2)
- PHF20 (PHD finger protein 20)
- PLEC (plectin)
- MRPL10 (mitochondrial ribosomal protein L10)
- NAAA (N-acylethanolamine acid amidase)
- UBE2L6 (ubiquitin conjugating enzyme E2 L6)
- MRPL50 (mitochondrial ribosomal protein L50)
- MRPL54 (mitochondrial ribosomal protein L54)
- EIF5A2 (eukaryotic translation initiation factor 5A2)
- MT1X (metallothionein 1X)
- PLEKHA3 (pleckstrin homology domain containing A3)
- OIP5 (Opa interacting protein 5)
- ABHD5 (abhydrolase domain containing 5, lysophosphatidic acid acyltransferase)
- ANP32A (acidic nuclear phosphoprotein 32 family member A)
- ITPRIPL1 (ITPRIP like 1)
- TIGD5 (tigger transposable element derived 5)
- COQ4 (coenzyme Q4)
- DKK1 (dickkopf Wnt signaling pathway inhibitor 1)
- E4F1 (E4F transcription factor 1)
- TMEM39A (transmembrane protein 39A)
- PICK1 (protein interacting with PRKCA 1)
- UPP1 (uridine phosphorylase 1)
- RFK (riboflavin kinase)
- AMOTL2 (angiomotin like 2)
- MED12L (mediator complex subunit 12L)
- DAP (death associated protein)
- SLC16A1 (solute carrier family 16 member 1)
- PLIN2 (perilipin 2)
- CLSPN (claspin)
- MTHFD2 (methylenetetrahydrofolate dehydrogenase (NADP+ dependent) 2, methenyltetrahydrofolate cyclohydrolase)
- TYK2 (tyrosine kinase 2)
- MYC (MYC proto-oncogene, bHLH transcription factor)
- SMN1 (survival of motor neuron 1, telomeric)
- TLE1 (TLE family member 1, transcriptional corepressor)
- INPP5E (inositol polyphosphate-5-phosphatase E)
- SURF2 (surfeit 2)
- MDM2 (MDM2 proto-oncogene)
- MYCBP (MYC binding protein)
- GPSM2 (G protein signaling modulator 2)
- ANTKMT (adenine nucleotide translocase lysine methyltransferase)
- TIMM8B (translocase of inner mitochondrial membrane 8 homolog B)
- VEZF1 (vascular endothelial zinc finger 1)
- RFT1 (RFT1 glycolipid translocator homolog)
- AOC1 (amine oxidase copper containing 1)
- CWC25 (CWC25 spliceosome associated protein)
- TRIB3 (tribbles pseudokinase 3)
- MCPH1 (microcephalin 1)
- PRMT1 (protein arginine methyltransferase 1)
- VAMP4 (vesicle associated membrane protein 4)
- MIS12 (MIS12 kinetochore complex component)
- MYH11 (myosin heavy chain 11)
- DOLPP1 (dolichyldiphosphatase 1)
- TCEA1 (transcription elongation factor A1)
- ANKRD40 (ankyrin repeat domain 40)
- KIF1B (kinesin family member 1B)
- FSD1L (fibronectin type III and SPRY domain containing 1 like)
- BICRA (BRD4 interacting chromatin remodeling complex associated protein)
- CLN5 (CLN5 lysosomal BMP synthase)
- TMEM14C (transmembrane protein 14C)
- SYTL3 (synaptotagmin like 3)
- CMC1 (C-X9-C motif containing 1)
- PRKX (protein kinase cAMP-dependent X-linked catalytic subunit)
- SLC1A3 (solute carrier family 1 member 3)
- YAP1 (Yes1 associated transcriptional regulator)
- DEPDC1 (DEP domain containing 1)
- ADCY5 (adenylate cyclase 5)
- ZXDC (ZXD family zinc finger C)
- IMMT (inner membrane mitochondrial protein)
- NHP2 (NHP2 ribonucleoprotein)
- POMP (proteasome maturation protein)
- NMU (neuromedin U)
- PPT1 (palmitoyl-protein thioesterase 1)
- CINP (cyclin dependent kinase 2 interacting protein)
- CCDC167 (coiled-coil domain containing 167)
- MIB2 (MIB E3 ubiquitin protein ligase 2)
- MT2A (metallothionein 2A)
- ZBTB43 (zinc finger and BTB domain containing 43)
- AEN (apoptosis enhancing nuclease)
- UBL5 (ubiquitin like 5)
- TSPAN31 (tetraspanin 31)
- HNRNPA1 (heterogeneous nuclear ribonucleoprotein A1)
- KIF18B (kinesin family member 18B)
- ARPP19 (cAMP regulated phosphoprotein 19)
- THG1L (tRNA-histidine guanylyltransferase 1 like)
- SLC7A11 (solute carrier family 7 member 11)
- DPYD (dihydropyrimidine dehydrogenase)
- TAF1D (TATA-box binding protein associated factor, RNA polymerase I subunit D)
- MED22 (mediator complex subunit 22)
- FSTL3 (follistatin like 3)
- F3 (coagulation factor III, tissue factor)
- JPT1 (Jupiter microtubule associated homolog 1)
- MRPL12 (mitochondrial ribosomal protein L12)
- PDSS1 (decaprenyl diphosphate synthase subunit 1)
- TNFRSF10A (TNF receptor superfamily member 10a)
- LETMD1 (LETM1 domain containing 1)
- ZNF142 (zinc finger protein 142)
- DNA2 (DNA replication helicase/nuclease 2)
- S100PBP (S100P binding protein)
- HPSE (heparanase)
- FNIP1 (folliculin interacting protein 1)
- PDAP1 (PDGFA associated protein 1)
- CTDSPL2 (CTD small phosphatase like 2)
- CEP72 (centrosomal protein 72)
- NR2C1 (nuclear receptor subfamily 2 group C member 1)
- UBE2S (ubiquitin conjugating enzyme E2 S)
- LSM11 (LSM11, U7 small nuclear RNA associated)
- COQ7 (coenzyme Q7, hydroxylase)
- ZWILCH (zwilch kinetochore protein)
- ZNF581 (zinc finger protein 581)
- NUCKS1 (nuclear casein kinase and cyclin dependent kinase substrate 1)
- MCOLN1 (mucolipin TRP cation channel 1)
- RAD54L2 (RAD54 like 2)
- ZNF354A (zinc finger protein 354A)
- ODC1 (ornithine decarboxylase 1)
- NFE2L1 (NFE2 like bZIP transcription factor 1)
- SDC1 (syndecan 1)

Gene set: Fingolimod
